Slit2 Ischemia-Reperfusion Myofilament Contractile GSE133796 2
Mus musculus, Enrichr library RNAseq Automatic GEO Signatures Mouse

Study: GSE133796
Set type: genes differentially expressed between conditions of a GEO RNA-seq study

Up-regulated or higher (250):
Pfkfb3, Mmrn2, Bmp5, Sema4c, Myl12a, Dnajc17, Fbxl22, Gm5124, Sbno2, Gem, Cfap43, Sphk1, Chlsn, Skap2, Rab20, Zfand2a, Neurl3, Dnajb4, Ccno, Utp14b, Plaur, Rasd1, Spty2d1, Procr, Rpl3,
GM21860, Nppb, Ptp4a1, Slc7a1, Gpr132, Slc16a13, Tnfsf9, Akap12, B3gnt2, Tnfrsf10b, Hsph1, Plek, Nr4a1, Gvin-ps2, Gvin4, Rasl11b, Mcoln2, Eif3j1, Mid1, Lif, Peg10, Gm13889, Slc1a1, Dnaja4, Col4a2,
Socs3, Dll4, Egr3, Slc25a25, Ripk3, Nr4a2, Hs3st1, Nppa, Plau, Adamts4, Csrnp1, Slc25a17, Hbegf, Ankrd23, H2-Q7, Litaf, Slc16a3, Jun, Sat1, Dlc1, Gm29216, Gadd45g, Ednrb, Ccl3, Tnfrsf12a,
Trib1, Hspa2, Birc3, Mapre1, Sertad1, Edn1, Zbtb21, Zdbf2, Creb5, Slc38a6, Foxf1, Odc1, Gm21748, Lag3, Irf8, Eif1a, mt-Co3, Ccn1, Lrrc32, Arrdc4, Myc, Arc, Endou, Azin1, Actg1, Rpl22,
Gm10382, Nr4a3, Tuba1b, Golm2, Thy1, Arid5b, Rnf122, Pim1, Cxcl1, Apol10b, Capza1, Timeless, H2-Q6, Ifrd1, Upp1, Serpine1, Dnajb1, Hnrnpa1, Tubb6, Gfpt2, Atf3, Nop58, Il17ra, Tnfaip8l1, Hspa1b,
Cxcl10, Rnd1, Il1a, Prnd, Pde4b, Arl5b, Bcar1, H2-Q5, Hmgb1, Abracl, Rps4l, Ugdh, Nos2, Fscn1, Coq10b, Fam107b, Ccl21d, Gadd45b, Dennd3, RP24-560O24.2, Gprc5a, Pdlim1, Maff, Sdc4, Phlda1,
Arid5a, Lmna, Prps2, Kit, Bag3, Apold1, P2ry14, Zmat5, Prkcg, Spry4, Hspa1a, 1810055G02Rik, Pde12, Prdm1, Plekho2, Lrrn4cl, Wsb1, Ptgs2, Irs2, Nedd9, Mid1-ps1, Pmaip1, Katna1, Rel, Slc20a1,
Olr1, Swap70, Egr1, Hspa5, Ier5, Ankrd1, Col5a3, Bcl3, Nfkb2, Cd83, Zbed6, Rhoc, Sowahc, Ppp1r15a, Qng1, Gm28438, Irf1, Krt8, Tamalin, Ngf, Fjx1, Plk3, Fbn1, Plk2, Gla,
Bhlhe40, Hsp90aa1, Gm10401, Slc25a30, Cd93, Dusp4, Samsn1, Egr4, Rgs1, Rlim, Bmp2, Dusp5, Tubb4b, Lratd1, Actb, Tsc22d2, 1500009L16Rik, Kras, Vtn, Fosl2, Tiparp, Spry2, Zfp503, Slc7a5, Pramel12,
Adamts1, Sox17, Hspb1, Stmn4, Kdm6b, Lrrc4c, Tnfaip3, Nts, Sele, Hoxa5, H2-Q10, Bcl6b, Cd59a, Gcc1, Dusp8, Zfp948, Tuba1c, Rap1b, Cd59b, Pdlim7, Epha2, Relb, Lipg, Ikzf4

Down-regulated or lower (249):
9330151L19Rik AC149090.1 Ttc7 Slf2 Cryba4 Zfp334 Nfatc3 Trim12a Gm15387 Csdc2 Lrrc14b Glcci1 Prrt2 Tmtc1 Wbp1l A930018M24Rik Smad9 Tceanc2 Cd46 Dusp7 Fn3krp Klk1b26 Tmem240 Gigyf1 Thrb
Nhsl2 Skida1 Wdr24 Myoc Exd1 Amer1 Slc36a1 Zfp113 Tia1 Izumo4 C1qtnf6 Slc28a2b Bpifc Zcchc2 Zfp740 Elapor1 Btnl12 Styx Syt2 Ubr2 Zfp169 Helt Gm5431 Pth1r Pank1
LTO1 Tbc1d13 Kcnv2 Gabrb2 Fah Alkbh4 Eif3j2 Zkscan8 Shfl Wdr76 Irx1 Sv2c Camkk2 Zfyve26 Zfp763 Zfp839 Gpam Pfkfb2 Zfp493 Zcchc3 Lmln Bcl9l Shf Tlr6 Prodh
Kif26a Zfp324 Sft2d3 Mocs2 Dcp2 Golga1 RP23-325D10.3 Stc2 Zbtb34 Smug1 Crebl2 Cbx7 Dhrs3 Atoh8 Gm15163 Shisal1 Tmem87a Gja5 Ppara Rufy4 Rnf152 Tmem179 Tigd5 Armcx4 Gm9821
Isyna1 Nrgn Uts2r Ypel2 Klhl42 Zmynd8 Rbm15b Gm10644 Arl14ep Fancl Gm21596 Ppfibp2 B3galt4 Klf12 Kcna7 Fyb1 Eif4ebp3 Slc25a22 Ube2d-ps Taok2 Gm6649 Mme Bcdin3d Gnrh1 Cbx6
Meis2 Kdm5d Ugt1a6a Gm5620 Mpp7 Cdan1 Map7 Arhgef4 Lrrc75b Zfp280b Ankrd33b Prkcb Nnt Fer1l6 CCL21C Pvalb Tnfrsf25 Tmem18 Yipf6 Trim56 Kmt5c Rpusd2 Lrrc52 Irx2 Cyb5r2
Gtpbp8 Ogt Zfp398 Bcl7a Zbtb39 RP23-234F23.1 Zfp606 Arl10 Zfp84 Plekhf1 Zfp160 Snx30 Zfp24 Proser3 Shisa6 Zfp780b Gm20431 Tgfbr3l Pars2 Gpr157 Ccnj Bex1 Zfp646 Ano5 Zfp251
Zxda Gpt2 Zfp59 Zfp354b Kcnd3 Capza1-ps1 Nynrin Zfp617 Acot11 Insl3 Slc38a7 Erdr1x Kif21b Gchfr Exoc8 Pygo2 Pcna-ps2 Pcx Abca1 Pbld2 RP23-74O12.8 Vcpip1 Zfp799 Tcp11l1 Gm3650
Lrrc3 Doc2b Zfp809 Zfp760 2810021J22Rik Best3 Mettl21a Gm42878 Vwc2 Hba-a1 Foxn3 Gabra1 Sprtn Gm14391 Patz1 Zfp574 Olfml2b Zfp319 Eme2 Itpka Fgf2 Mfap1a Ttc14 Zfp128 Cd28
Tor4a Yod1 Magix Zfp60 Zfp668 Slc30a7 Zfp866 Pdik1l Dusp18 Zfp12 Klhl33 Eif4ebp2 Plagl2 Zfp526 Zfp870 Gan Tbc1d4 Fbxo31 Rpl3-ps1 Elfn2 Rab4a Rsrp1 A530016L24Rik Apol7b
